Gene list: Norethindrone-375 mg/kg in Corn Oil-Rat-Liver-0.25d
Species: Rattus norvegicus
Database: Enrichr library DrugMatrix
Set type: genes differentially expressed in rat or human cells and tissues after a compound
Resource: https://ntp.niehs.nih.gov/drugmatrix/

Up-regulated or higher (264):
Lmbrd1, Rarb, Uba2, Atp5mc3, Mrpl17, Zfp354a, Depp1, Mrpl18, Slc40a1, Pgam1, Selenof, Sparc, Ubqln1, Ndufb11, Golga7, Alcam, Myd88, Armc10, Npm1, Rps8, Slco2b1, Adtrp, Rps20, Ran, Cnn3,
Fez2, Aifm1, Gars1, Aadac, Rab11a, Cyp2c6, Srd5a1, C18h18orf32, Orm1, Acadvl, Cited4, Pfdn5, Itih3, Rps19, Tgm2, Eif4g2, Nus1, Pnp, Uox, Sult2a1, Sc5d, Tbca, C1qbp, Sds, Cept1,
Dus1l, Mal2, Iars1, Rps17, Nudt21, Mat2b, Eif5, Acadl, Bola1, Mrfap1, Ppa1, Wdr12, Serpina10, Havcr1, Tnfrsf9, Ube2v2, Jagn1, Txn1, Atp5pb, Lyve1, Serpina3c, Pitpnb, Ccdc126, Psmb7, Spcs3,
Stard10, Herpud1, Retsat, Nedd4, Net1, Pemt, Rps6, Uso1, Psmc1, Fem1b, Ahcy, RGD1563521, Itpa, Eif3h, Vdac3, Dmac1, Mgst1, Amfr, Auh, Yrdc, Ilk, Eif4a1, Rbm25l1, Pck1, Psme4,
RGD1561181, Rpl39, Egfr, Sub1, Rbis, Inmt, St3gal6, Rbm8a, Acadm, Reep6, Ldlr, Gnb1, Pacc1, Pah, Hadhb, Rack1, Fam98a, Pon1, Serpina3n, Acsl4, Ipo7, Insig2, Arrdc2, Rpl10, Mrpl9,
Sptbn1, Rpl10a, Tm9sf2, Rheb, Tmem256, Fkbp11, Agxt2, Cyp2u1, Tmem147, C9, Klf6, Dpys, Ca2, Ncl-ps1, Apoe, Rida, Bri3, Psma6, Akr1c14, Churc1, Spp2, Hspa8, Mphosph8, Ankrd13c, Naxd,
Eef1b2, Nedd8, Cbs, Pum3, Psma4, Plpp3, Mpc1, Mtch2, Cnppd1, Retreg1, Amacr, Tmed9, Nr0b2, Hsd17b6, Cisd1, Cdo1, Lamp1, Hao2, Itih4, Zfand6, Tcp1, Gc, Nit2, Hnrnpm, Rbp1,
Icam1, Bzw1, Hmgn1, Osbpl9, Rps3a, Kdelr2, Cfap20, Arl8b, C10h5orf15, Pigr, Rnls, Xirp1, Babam2, Nudt4, Stat3, Txndc15, Akr1d1, Avpr1a, Cox7b, Cd302, Ndufb5, Bpnt1, Ncln, Pccb, Rsl1d1,
Pfkfb1, Hsbp1, Hnrnpk, Tfrc, Cyp1a2, Ube2b, Kti12, Hspe1, Agt, Rpl23, Tsku, Top1, Ndufb7, Cdc50a, Eif2s2, Gne, Ubr7, Ltap1, Kat2b, S100g, Mrps7, Prps1, Gusb, Btf3, Snw1,
Klf9, Nek6, Phb2, Rps10, Eif2s1, Rpsa, Pnpla2, Sephs2, Cdv3l1, Trnt1, Isyna1, SULT1C1, Cavin3, Tmem50b, Ap2m1, Atp6ap2, Ccng1, Nek7, Sec11c, Dph3, Cops9, Klkb1, Tmed10, Npc2, Puf60,
Tmpo, Tat, Lurap1l, Usp3, Srm, Pkdcc, Acad8, Scp2, Serping1, Nme2, P4ha2, Ppp1r3c, Mrps30, Tmed7

Down-regulated or lower (336):
Pbld1, Slc25a20, Tst, Hmga2, Hpn, Pyroxd2, Plg, Eci3, Abcb11, Gldc, Csrp1, Mpst, Hacl1, RGD1565157, Ephx1, Gsta2, Nsdhl, Akr7a3, Acp2, Masp2, Phlda3, Slc25a10, Stac3, Ppp4r3a, Rpl12,
Ndufb10, Fabp7, Tmem205, Arf4, Marchf6, Crot, Smad5, CES5, Popdc2, Slc27a2, Tmem53, Papss2, Aox1, Cyp2e1, Esd, Gbe1, Isca2, Proc, Adora3, Ftcd, Dnase1l3, Nr1h3, Hsd17b2, Acly, Cideb,
Srsf5, Smpdl3a, Bach1, Rcl1, Hsd3b7, Smim14, Slc2a2, Erp29, Agpat2, Gstt3, Gk, Slpi, Pgrmc1, Psme1, Pts, Scarb1, Pmvk, Grpel1, Abat, Acox2, Gcgr, Tmem14c, Tubb4b, Ldhal1, Atp5f1d,
Gadd45a, Sert1, Rxrg, Fads2, Fmo3, Aldh3a2, Tardbp, Cisd3, Ctsc, Lhfpl3, Gjb1, Ehhadh, Ugdh, Mat1a, Ldha, Gamt, Tmbim6, Kank1, Gck, C2, Dhrs1, Prkd3, Mag, Haao, Atp5f1c,
Slc6a13, Canx, Slc22a1, Fmo1, Etfb, Arf5, Pecr, Ang, Unc5a, Chdh, Rnase4, Clu, Cxcl12, Fasn, LOC100125365, Sdf2l1, Cpq, Tars1, Clcn1, Prodh1, Stmn1, Ece1, Swi5, Cxxc5, Zfp36,
Sigmar1, Cd63, Ibsp, Cpb2, Kynu, C1qb, Ppdpf, Shmt2, Slc7a9, Rfc1, RT1-Da, Helz2, Khk, Yipf1, Mgat4b, Ndufb8, Nt5e, Glod5, Dnpep, Cebpa, Cox5a, C13h1orf115, Hrg, Zfp36l1, Akr1a1,
Cth, Dnajc3, Oaf, Inhbe, Apoa2, HSD3B, Rpl6, Ccl6, Tmem150a, Cyp2a2, Mvd, Fth1, Cfi, Cyp2f4, Sult1e1, Msmo1, Apoa1, Ctsh, Pxmp2, Ebpl, Bsg, Fzd5, Crym, Fabp1, Vtn,
Cp, Macrod1, Chst10, Sars1, Upb1, Gchfr, Hp, Tacr1, G6pc1, Stmp1, C4bpa, Sdhb, LOC120101643, Atp5mc1, Csad, Grhpr, G0s2, Map2k5, Glul, Acsl1, Pc, Alad, Nupr1, Mdh2, Mif,
Ndufs7, Selenbp1, Slc66a2, Adra2b, Dgat2, C1s, Slc39a4, Hmgcs1, Arap1, Pabir1, Lrpprc, Nr1h4, Slc22a7, Copa, Dhrs3, Acaa2, Fads1, F10, Pdia3, Gckr, Bkgd, Pgrmc2, Azgp1, Gclm, Hsd17b10,
Lrp1, Os9, UGT1A6, C4bpb, Osgin1, Ces1e, Mtarc1, Carhsp1, Trappc1, Fam162a, Tcea3, Hand1, Tm4sf4, Abhd14b, Tspan31, Smco4, Kmo, Sult1a1, Pgap6, Usf2, Mbl1, Msrb1, Adi1, Serpina3m, Cpt1a,
Tmem176a, Pdia4, Cmbl, Abcc6, Vps51, Tpt1, Apoc1, Gdf15, Acss2, Idi1, Slc38a3, Gucy1b2, Manbal, Cyp8b1, Cyp2c22, Rdh5, Rdh16, Lamtor1, Ca3, Slc37a4, Comt, Gstm1, Ethe1, Cyp2c11, Prdx1,
Anpep, Cyp7a1, Cyb5a, Ninj1, Clpx, Nlgn2, Slc10a1, Optn, Plekhb1, Lhpp, Fah, Ndufs2, Cyp3a18, Kcna2, Ctdsp1, Slc19a2, Slc25a25, Nipsnap1, Apoa5, Ddc, Id3, Pklr, Pnrc1, Cdh1, Cldn3,
P4hb, Urah, Fdft1, Asic3, Cyp4f6, Cyp51, Rps15, Rarres2, Vmp1, Cela1, Cyp3a23-3a1, RGD1565889, Tsc22d1, Slc25a3, Fetub, Nrep, Calm2, Hadh, Fgb, Anapc2, Dio1, Decr1, Sod2, Rcbtb2, Prph,
Sdc2, Adh4, Arhgef19, Crat, Banf1, Tmt1a, Cd74, Anapc11, Baat, Hhex, Stbd1
